Organism: Homo sapiens
Source: DSigDB
Evidence: expression signature from Connectivity Map microarrays

Up in MCF7 cells (5):
ARHGDIB, LDHB, LYZ, MPO, SRGN

Down in PC3 cells (1):
- APP (amyloid beta precursor protein)

Up in PC3 cells (7):
TBL1X, PPP3R1, LIMD1, ITPR1, TMEM63A, ATM, NOTCH2

Compound: phenylpropanolamine
